# BRD-K43390655

Organism: Homo sapiens
Source: Harmonizome dataset LINCS L1000 CMAP Chemical Perturbation Consensus Signatures
Set type: small molecule perturbation
Association: gene-small molecule associations by differential expression of gene following small molecule perturbation
Measurement: gene expression by L1000 assay

Increased expression (225):
LDLRAD4, TERF2, PPFIA1, PPFIBP2, COL11A1, PLA2G1B, PHLPP2, PFN2, USP22, TYW2, IKBKB, VPS33B, TSPYL5, TREM1, H2AX, WDR59, TRIM52, ZNF302, PATZ1, RUFY3, INSR, CENPF, TCF4, NR3C2, LEFTY1,
AKAP9, KIF4A, THRA, CCND1, RECK, PKM, FAHD2A, ECM2, SCGB2A2, GORASP1, CDC20, LRRC2, PRC1, CILP, MOK, GPATCH1, FADD, RBM4B, MSH6, SLC23A2, GLG1, PHF21A, TCEAL4, ZNF395, UBE2C,
RRM2, LRP6, RGS16, NSMCE4A, LBH, SRSF5, KLHL3, KAT6B, RABGAP1, CAMK2N1, ANKRD46, SCGB1D2, MYO9A, RSBN1, SRPRB, JAG1, CHTOP, JUP, ZBED5, TTI2, RBM41, POLDIP3, BUB3, PLCXD1, TOP2A,
DIP2C, GJA1, CCNB1, IQGAP2, NDP, PTPRR, APC, SOCS5, GCG, VPREB1, OR7A5, NFASC, YJU2B, MORF4L2, SOCS6, DHDDS, PIKFYVE, LMNA, PLCL2, LHPP, PHF3, ZBTB40, IDS, MTM1, STARD7,
TBC1D10B, TMBIM1, ZNF281, LMF1, IST1, IGLL1, ABCD4, INTS3, KIF2C, CSPP1, WWOX, IGFBP5, CDS2, AMT, EFHD1, SLC38A10, LRRN2, MACIR, OLFM4, TMEM47, CCDC81, THUMPD1, GSTM4, GREM1, RBM12B,
FRMPD4, ST18, CEACAM7, MYLK, SCAPER, TCEAL1, LMO7, PRSS16, DUSP26, FGF7, IGSF6, SPATA7, NCOA3, PPP4R1, LGR4, GSPT2, PSRC1, PFKFB3, ERBB4, DEPTOR, CEP350, RGS13, APOL1, ASPM, SCUBE3,
ACIN1, RAPGEF2, CUL5, USP47, SPG7, CASD1, SYT11, VTCN1, NF1, MAMLD1, LRRC40, ADM, HNRNPH2, P4HA1, GARRE1, UBR2, EHD1, NEK2, SLC4A1AP, RBFOX2, UBE2O, SPP1, AK4, WSB1, IGBP1,
EED, CHN2, RFWD3, C2orf68, ICMT, HSP90AA1, TCEA1, DICER1, CPNE1, MKNK1, TP53BP1, TOMM70, TASOR2, GABRA5, IAPP, LIMK2, ABRAXAS2, CBX7, ZEB1, RGS4, DST, GAS1, MBNL3, DZANK1, GRK3,
ABCB7, TOPORS, KLHL9, MXRA5, H2BC21, ZNF204P, HGD, TBC1D2B, PSEN1, NSUN6, RANBP10, PER2, PLSCR4, POLR2A, CCL8, OXSR1, MCFD2, GABRB3, DPY19L2P2, GNB5, CCL15, RNF111, CYP4F3, MINK1, NR1D2

Decreased expression (351):
FEZ1 ASCC3 VWA7 KLK14 RAC3 CHRNE DIO3 ARHGEF5 XPOT GFRA3 ANKRD40 FGF6 DNASE2 MIA ROBO4 ARR3 CHRNA9 PCDHA10 TIMM22 ADAMTS13 CHST2 ZNF428 OBSCN FFAR3 MCTP1
SHMT1 CACNA1E SIGLEC9 RAB35 ABO ZNF771 HYAL4 MFNG CDX4 ACSM1 CYP1A1 GNS DISC1 TSPAN32 MYO16 HBZ C22orf31 LCN1 BAG1 FZD8 AGK ST8SIA2 DCAKD ARSD MAGEC2
MAL TEX28 NMUR1 NPPC ADPRH HLA-G DDX51 LBX1 SSX3 HAAO NKX2-5 SPANXD SLC13A2 CSH1 HEYL GSN KIR3DL3 NFKB2 SPON2 ABCF2 MMP17 HOXB1 NOS2 PRRG3 DNAJC17
LY6G6C ADAMTS8 CRABP2 SLC25A30 MATN4 SLC2A9 SCRT1 H1-1 TMEM209 ZBTB7B CBX2 RPRM KLHL1 IL33R DNAH3 ITPR3 GDF2 TREX2 PRR34 OXCT2 CDSN GATA1 ESPN FAM110D CD8B
ULBP1 CPLANE2 PRKCG SLC49A3 TCHH DECR2 FBN2 ADCYAP1R1 RHEBP1 ZNF391 ETS1 PARD6B GPR173 RFX1 PRLH LRIT1 PRPF31 RAB3D DNAJB5 RRAS SCNN1D GRPEL1 ASMTL-AS1 NEUROG3 RAB40C
NTN3 PROCR KANK3 DPM2 SIGIRR LOC283683 GRM4 SLC6A7 ACVRL1 TPSD1 NCBP2 DNPH1 ALG3 KANSL3 DUSP13B ARPC3 ABCG4 IL36RN FZD9 TNPO1 LCE2B P2RX7 ATXN2L PFKFB1 INO80D
CDK17 PXMP4 FGF22 FOXL1 HRH2 MGAT5 HYDIN NPM3 AMELY MMP10 SAMHD1 NELL2 GANAB ITPRID2 NEUROG2 ANGPTL7 POM121 ADAMTS3 NOS1 EXOSC5 OR12D2 SCNN1G SLC9A3 PRDM8 GPC4
MAP3K19 S1PR2 CTTN GUCA1B FOXC2 SLC22A14 CYP2F1 ADM2 PAX1 TRHR MTHFR PDZD7 S1PR5 MAP3K10 LTBR TGM2 GJD2 HTATIP2 GUF1 CRCT1 ALPL HKDC1 HACD3 EPB41 TLX1
GABRG3 PCDHB11 FNDC8 GJC1 PSORS1C2 COL4A2 APLP2 STYXL1 FSHB GEMIN7 BCL2L10 IL17B MTNR1B HPN KCNQ2 ALX4 DNAJC2 ABCB11 OR2H2 AVPR1B TAF6L RAMP2 CRHR2 GUK1 CAMK1
SLC39A1 LIPF RAP1B CXCR4 MCPH1 EMD CDH5 CADM3-AS1 MXD4 SSUH2 PRRG2 BMP5 MYCNOS SLC6A15 HDAC11 RXFP3 ERBB3 CLDN6 DNASE1L2 ZNF134 FUT1 TBXAS1 PLEKHH3 GLRA2 MOCS3
OSMR CALCRL CLEC1A FGF21 MBL1P NFE2L3 PCDH7 IARS1 GDF15 HTR7 HYAL2 GPR50 ETS2 GNPDA1 PTPRZ1 PRDM11 SOCS2 CHRNB3 RARB LHX3 ANXA5 AMBN ADRA2B PRKAA1 CRADD
F2R PVT1 TNIK ADAM15 EML3 RHOD CCT2 TBX4 PHKG1 COL9A1 WNT1 PECR PLEKHA4 PDE6G ISOC2 GBX2 DGKQ MATN1 HUS1 GNRH2 HYI TIE1 GRK1 PMS2P5 EYA4
MECR SIX1 NOVA2 GH1 ADCY3 FAM131A ADGRG6 ITGA7 DEFB4A BPIFA1 HNRNPUL2 BTG2-DT KCNMB4 LIM2 BCAS4 DKK4 CSF3 GRIN1 UPP1 HERC2P3 OPRD1 OBP2A CLDN3 EPPK1 NBR2
COX8A OTUB2 KRT2 PDAP1 POMC RER1 TSR1 GRIN2D CYBA BCAS3 TGFBI TSSK2 DOK3 ZNF215 ALX3 FOXD3 ICAM1 EPN1 EFCC1 RNF39 DEFA6 SOX14 KRT9 BCL6 CPNE7
PCDHA6
